Organism: Homo sapiens
Source: Enrichr library L1000 Kinase and GPCR Perturbations
Set type: genes differentially expressed after knockdown, knockout, mutation or overexpression of the named gene
Resource: https://clue.io/

Up-regulated or higher (300):
ACTN4, ACTR2, ADAM7, ADCY10, ADCY3, ADIPOQ, ADRA1A, AGFG1, AGRP, AKAP5, ALPG, ALX4, AMELX, AMELY, ANAPC2, ANGEL1, AP3B1, AP4E1, AP5S1, APBA3, APEX1, APIP, APOOL, ARMC6, ARMCX5,
ASCL3, ASMTL-AS1, ATG5, ATP5MC3, ATP8B1, B4GALNT1, BCAS2, BCO1, BIN3-IT1, BORCS8, BST1, BTRC, C19orf53, C5AR2, CAB39, CASP2, CCDC134, CCDC144A, CCDC22, CCDC82, CDKAL1, CDY1, CFAP43, CFP, CGREF1,
CHML, CNNM1, COPS2, CRK, CRNN, CST8, CTDP1, DBF4B, DDO, DDX28, DDX4, DEFB126, DGKQ, DHX34, DKFZP434C153, DLGAP2, DLGAP4, DMC1, DPH5, DSTYK, EEF1A1, EEF2, ELOC, ELSPBP1, ERICH1,
FABP3, FAM174C, FASN, FBXL15, FBXO11, FBXO4, FCF1, FEV, FLJ11292, FLJ13224, FN3K, FOXB1, FOXO4, FRAT2, FRMPD4, GABRA2, GABRA3, GABRR1, GAD2, GALK2, GATB, GFRA2, GLYR1, GOLGB1, GON4L,
GOSR2, GP5, GPR135, GPR85, GRIN2B, GRK6, GTF3C5, H2AC15, H4C7, HAUS2, HCG4, HEXA-AS1, HIVEP3, HMGXB3, HNRNPA3P1, HOXD9, HSPH1, IFNA1, IFNA6, IL10, IL1A, IL7, IMPACT, INO80D, IRF4,
ISG20L2, ITGBL1, JRKL, KCNA4, KCNAB2, KCNJ3, KCNJ4, KDM5A, KDSR, KIFC3, KLF8, KLHL25, KRT35, KRT84, LARP7, LAS1L, LILRA2, LILRA6, LIPE, LMAN2, LOC100127886, LOC100127972, LOC100287483, LOC100505960, LPAR4,
LTB4R, MAGEB4, MAP1S, MAPK14, MAX, MBD2, MCOLN3, MGAT1, MGC13053, MORC1, MRE11, MROH9, MRPL46, MTAP, MYF5, MYO5A, MYO9B, MYOZ3, NDUFAF4, NDUFB3, NDUFS6, NEU2, NGDN, NMT1, NOL10,
NOP14-AS1, NOP16, NPHS1, NRBF2, NTAN1, NUCLEOLIN, NUDCD3, OCLM, OGFR, OR2B2, OR7C1, OSTF1, P2RX7, PAK4, PAX2, PEG3, PEX11B, PGLS, PGLYRP4, PHC3, PIK3C2G, PIN1P1, PIN4, PISD, PLEKHO2,
PLIN2, PMVK, PNN, PPARA, PPEF2, PPIA, PQBP1, PRICKLE3, PRRX2, PSG1, PTGDR, PTPA, PYROXD1, RAB35, RAB40A, RAD21L1, RAP1GAP, RARS1, RBM26, RBM39, RCVRN, RECQL5, RFX3, RGS14, RIF1,
RPA4, RPL17, RPL23A, RPL27, RPL41, RPS12, RPS15A, RPS18, RPS23, RPS24, RPS27, RPS2P45, RPUSD2, RRP12, RRP7A, RTCA, S1PR5, SCGN, SGCD, SHH, SKP2, SLC25A30, SLC25A4, SLC35E1, SLC35F5,
SMG5, SPATA31F2P, SPICE1, SRPK2, SSBP2, ST8SIA1, ST8SIA5, STK4, SUGP1, SURF2, SYN3, TBCD, TBX6, TEX264, TIMM17A, TIPARP, TLE4, TMEM143, TMEM62, TRAP1, TRBC2, TTPAL, UFL1, USP29, VDAC3,
VENTXP1, VPS50, VPS53, WWP2, XYLB, YJU2, YY2, ZBTB33, ZC3H7B, ZGPAT, ZKSCAN8, ZNF157, ZNF208, ZNF224, ZNF335, ZNF35, ZNF355P, ZNF468, ZNF484, ZNF675, ZNF695, ZNF74, ZNF764, ZNF780B, ZNF81

Down-regulated or lower (300):
ZNF41, H2BC3, MUC4, PCDHGC3, GSN-AS1, ITGA7, PIDD1, JHY, DOCK2, PFN1, ZCCHC24, STK38, C1R, RB1, ITGA9, CYP2C19, ARHGEF12, IFT140, MRPL9, ITGB1, KDM3A, GPRC5C, GJD2, UBA7, BTNL2,
OGG1, ASTE1, OAS1, BRCC3, SIK2, PTPRM, SOX4, HIF1AN, PCSK6, TPSD1, SYDE1, FSCN3, ATG13, GNG3, RBM7, MARCKS, IL13RA1, OPN3, CROCCP2, LINC00312, DNM1, RIBC2, NHEJ1, TXNRD3, MIER2,
RIPOR1, CCDC87, S100A5, AAK1, ESRRA, ZSCAN32, SLC22A4, CABP5, ABCD1, FRYL, CPN2, ABL2, HAB1, BMP5, GNAI1, DAB1, CYP2B6, NXPH4, MCFD2, CD1D, YIPF6, ABCG4, ADGRF1, LIME1, RCL1,
PBX3, TM7SF2, TM9SF1, ARL3, DISC1, XPNPEP3, ACADS, KEL, NUAK1, PFKP, SEC14L1, USP21, APLNR, CLCN2, OR7E156P, POLDIP3, PHKG2, SLAMF7, VRK3, NENF, LMBR1L, SLC5A4, ZFAND5, SLC25A16, MED18,
CCN1, ITSN1, JADE3, GYS1, BMP8B, COL5A3, YBX2, CCDC57, KDM4C, MR1, SARDH, ZFY, IFITM1, ARCN1, DALRD3, FAM149B1, DLK2, PARD6A, BBS9, CD40LG, SRSF4, BSN, RUNDC3A, PRY, MASP1,
SLC46A3, SLC2A11, PBRM1, TRIM10, MMP19, DOCK9, TTPA, STXBP3, ERAP2, ACVR1B, CHRNG, IQCB1, TMEM144, IKZF3, ATP7B, RPS28, BTNL8, SNX13, LOC100507284, PSMA5, MYO1B, NOS1, SLC5A3, SRR, TSC22D2,
REEP5, TNFRSF21, EGLN2, ELF3, LRP10, APOL5, SCAND2P, PPP2R5A, IPO7, PAGR1, LTA, CYP3A4, DAPK2, TMEM243, TRAK2, GGH, CDC7, BLCAP, PAK1, TSPAN3, THRAP3, ARHGEF16, KLHDC8A, PTPN21, KPNA3,
CELA2A, PLEK2, EXPH5, ADAM30, HYDIN, TMEM214, RAB6A, TMEM50A, LCT, ENPP4, HDGF, SNX6, LYN, SCAPER, SH2D1A, IFT46, NFKB1, TNK1, DLEU1, PKD1P1, NBL1, MAP4K2, TUBA1B, PDE8A, MAP1LC3C,
RGL1, TULP2, KIF21B, EPOR, RPS5, GNG11, SMG9, IFT38, TMLHE, MICALL2, GYPA, CRHR2, TAAR3P, OLFM1, MAG, EIF2AK1, ODZ3, SMPD1, CEBPA, POLG, TENM4, GPR75, SLC2A8, AHCYL2, VLDLR,
RNF208, WAS, TIMELESS, H4C2, SNAP25, RUNX2, CRYBB3, ADRA1B, SEC61A1, APOM, CSF2, UTP14C, KCNK13, CHN2, TRPC3, MIIP, MAS1, RIN2, PRKD2, KCNIP2, CDIPT, CHRNE, LOXL1, ATP6V0A2, BICDL1,
MGAT5, BID, KLHL35, LOC100294145, FAIM2, MAPRE3, OR7E14P, CFAP74, EFCAB14, PHEX, FMO6P, NRP1, LIPC, OR52A1, PLCG1, COL18A1, TBC1D29P, RPL5, HMGCL, LARP4B, SREBF2, MAGT1, STK25, CSAD, CBR1,
FRMD1, NPAP1, GRAP2, PIGN, SLC14A2, NCKIPSD, TAX1BP3, SPATS2, ST3GAL6, ZPR1, B3GALNT1, HRH2, LDLR, FAM234B, RHO, C1orf159, NFKBIA, ASH1L, OS9, SEZ6L2, PKP4, CAMTA1, PGAP4, ENTPD2, SLC6A13

Set: O3FAR1 knockdown 96h A375
